tetracycline-5757
Homo sapiens, Harmonizome dataset CMAP Signatures of Differentially Expressed Genes for Small Molecules

Set type: small molecule perturbation
Association: gene-small molecule associations by differential expression of gene following small molecule perturbation
Measurement: gene expression by microarray

Increased expression (100):
ARHGEF26 GALR3 SHOX2 KRT6A ADAMTS5 LPCAT4 SERPINB9 ARPIN SLC1A4 CRB1 RASAL2 KANSL1L OTOR A4GALT PDCD2 INO80D IL1RN TUBB1 LOC399491 CYP1B1 MST1L ATAD5 HIC2 MRC2 SLC1A7
HEMK1 ARL2BP ARTN PAOX IL24 CYP1A1 SMG7-AS1 ATXN2L ADD2 CRH SELENOP CASQ1 ISYNA1 HOOK1 RAB26 UPK1B AFF1 ACAN AP2A2 SERGEF GBP1 SIRT4 SLC9A2 NFKB2 SLC6A11
ZNF549 DZIP1 GNAQ VAV1 RIMS3 FRZB PRKACG WTAP CHST4 ZFP36L2 ERAP1 TBX2 SRF CEACAM1 MECOM RAPGEF2 ZSCAN32 SLC25A30 SEMA5A PRUNE2 MTMR8 LGALS9 NFIB SERPINA5 NEK11
EPS8L1 APBB1 MOBP PHOX2A LOC100287590 GPR19 ABCB9 CREBZF PATZ1 LINC00472 ATP9A TSKS TPM1 RALGPS2 RCN3 KIR2DL3 CDC25C ADCK2 DGKA INTS15 PDE4A GPR17 LAMA2 DCTN2 MMP3

Decreased expression (96):
ABCA7, ACTG2, ANP32A-IT1, ANXA2P1, ASIC3, B3GALT4, BAHCC1, BAHD1, C1orf159, C1R, CA11, CAPN15, CCNJL, CDK3, CDKN2D, CEP295, CES3, CHRNA10, CISH, CNIH3, CNNM4, COLGALT2, CPA4, CPED1, CYP2B7P,
DENND2D, DLL3, DNAAF11, DOK5, DPF3, DTX2, EDAR, EFNB1, EMSY, EN2, EPHA4, ERN2, FGF13, GDPD3, GIT1, GJC1, GNG3, H2BC4, HIVEP1, HOXA4, IFNAR1, IL12A, IL15RA, IL20RA, IL4R,
ITGA10, ITGB2, ITK, JCAD, KLF3, KLHL3, LIFR, LIPG, LOC257152, LOC730101, MAGEB2, MBL1P, MFGE8, MICOS10P1, MRPL44, NFKBIL1, NID2, NME5, NOTCH1, NPFFR1, NPHS2, NPM3, ODF2, PRAMEF11, PXMP4,
RAC3, RWDD2A, SCN9A, SERPINI1, SETD1A, SLC35F6, SLC46A3, STEAP4, TEDC2, TFAP4, TINAGL1, TNS2, TRAPPC14, UNC119, WFDC2, ZFHX2, ZNF10, ZNF253, ZNF286A, ZNF573, ZNF668
